Organism: Homo sapiens
Source: Harmonizome dataset Carcinogenome Chemical Perturbation Carcinogenicity Signatures
Set type: small molecule perturbation
Association: gene-small molecule perturbation associations by differential expression of gene following small molecule perturbation
Measurement: gene expression by L1000 assay

Increased expression (31):
CSK, CHMP6, MYLK, ADRB2, ADGRE5, CIAO3, E2F2, CEBPD, P4HTM, GPATCH8, LOC122526780, NOSIP, POLE2, FZD7, CRTAP, JADE2, MLLT11, TIAM1, CYBC1, SRC, CHN1, HERC6, CBR3, NUDT9, PPARG,
PLSCR3, HOOK2, RFNG, NMU, WASF3, ZNF589

Decreased expression (23):
- MAPK13 (mitogen-activated protein kinase 13)
- MRPS2 (mitochondrial ribosomal protein S2)
- ZDHHC6 (zDHHC palmitoyltransferase 6)
- DSG2 (desmoglein 2)
- IARS2 (isoleucyl-tRNA synthetase 2, mitochondrial)
- FGFR4 (fibroblast growth factor receptor 4)
- HMGCS1 (3-hydroxy-3-methylglutaryl-CoA synthase 1)
- SLC7A5 (solute carrier family 7 member 5)
- PKIG (cAMP-dependent protein kinase inhibitor gamma)
- HACD3 (3-hydroxyacyl-CoA dehydratase 3)
- PRPF4 (pre-mRNA splicing tri-snRNP complex factor PRPF4)
- ALDH7A1 (aldehyde dehydrogenase 7 family member A1)
- PCNA (proliferating cell nuclear antigen)
- DNM1L (dynamin 1L)
- SLC35F2 (solute carrier family 35 member F2)
- HLA-DMA (major histocompatibility complex, class II, DM alpha)
- CNDP2 (carnosine dipeptidase 2)
- DHRS7 (dehydrogenase/reductase 7)
- ADI1 (acireductone dioxygenase 1)
- PRRC2B (proline rich coiled-coil 2B)
- INPP5E (inositol polyphosphate-5-phosphatase E)
- TMEM41B (transmembrane protein 41B)
- DERA (deoxyribose-phosphate aldolase)

Set: CRCGN012_HEPG2_24H:K23
3,8-dimethyl-3h-imidazo[4,5-f]quinoxalin-2-ylamine 1.23 um perturbation at 24 h in HEPG2 (Carcinogenome)
